BRD-K92093830_-666_MCF7_6.0_h_10.0_um
Homo sapiens, Harmonizome dataset LINCS L1000 CMAP Signatures of Differentially Expressed Genes for Small Molecules

Set type: small molecule perturbation
Association: gene-small molecule associations by differential expression of gene following small molecule perturbation
Measurement: gene expression by L1000 assay

Increased expression (34):
- MUC16 (mucin 16, cell surface associated)
- IDH2 (isocitrate dehydrogenase (NADP(+)) 2)
- ACKR3 (atypical chemokine receptor 3)
- PELI1 (pellino E3 ubiquitin protein ligase 1)
- CD24 (CD24 molecule)
- SST (somatostatin)
- GPNMB (glycoprotein nmb)
- FGFR3 (fibroblast growth factor receptor 3)
- ENPP2 (ectonucleotide pyrophosphatase/phosphodiesterase 2)
- IGFBP7 (insulin like growth factor binding protein 7)
- SLC5A6 (solute carrier family 5 member 6)
- RGS16 (regulator of G protein signaling 16)
- GRB7 (growth factor receptor bound protein 7)
- AQP1 (aquaporin 1 (Colton blood group))
- BCL11A (BCL11 transcription factor A)
- SFTPA2 (surfactant protein A2)
- RGCC (regulator of cell cycle)
- CLCA4 (chloride channel accessory 4)
- IRF6 (interferon regulatory factor 6)
- HOXD1 (homeobox D1)
- PCK1 (phosphoenolpyruvate carboxykinase 1)
- SDC2 (syndecan 2)
- SERPINI1 (serpin family I member 1)
- PERP (p53 apoptosis effector related to PMP22)
- BTG3 (BTG anti-proliferation factor 3)
- CH25H (cholesterol 25-hydroxylase)
- CPE (carboxypeptidase E)
- 1060P11.3
- SPON1 (spondin 1)
- TGFBI (transforming growth factor beta induced)
- TSPAN7 (tetraspanin 7)
- RCBTB2 (RCC1 and BTB domain containing protein 2)
- HBB (hemoglobin subunit beta)
- GJA1 (gap junction protein alpha 1)

Decreased expression (24):
SORD, IGF1R, NPY1R, ESR1, HOXC6, PLAAT3, MYB, RCN1, AKAP12, MSX1, YTHDF2, BCL11B, RARRES1, TRIM37, GATA3, MYC, GPRC5A, SPDEF, LTBP3, IER3, CXCL5, PPP2R2A, G3BP1, TFF1
